LJP006 MCF7 24H-radicicol-3.33
Homo sapiens, Enrichr library LINCS L1000 Chem Pert

Set type: genes differentially expressed after treatment with a drug or compound
Resource: https://clue.io/

Up-regulated or higher (123):
ABCB6, ABCC1, ABHD4, ACSL3, ADM, AFF1, AKR1B1, AKR1B10, AKR1C1, AKR1C2, AKR1C3, ALDH3A1, ALDOC, AMACR, ATP9A, BIK, BNIP3, BNIP3L, CBR3, CDH3, CES1, CGA, CLDN10, CLU, CPD,
CRIPT, CRYZ, CSRP2, CYB5R2, CYP4F11, CYP4F3, DAB2, DDIT4, DEFB1, DHRS3, DNAJB2, DNAJB4, DUSP3, EGF, ENO2, ERO1A, FADS1, FAM13A, FN1, FOXJ3, FTH1, FXR1, GABARAPL1, GBE1, GCLC,
GCLM, GLRX, GPX2, GPX3, GSTM3, HBP1, HMGCS1, HMOX1, HSP90B1, HSPA2, HSPA6, HSPB8, IL1R2, IQGAP1, KDM3A, KIAA0232, KLHL24, LIMCH1, LOXL2, MAGEA3, MAGEA6, ME1, MLLT11, MSMO1, NDRG1,
NPTX2, NQO1, NUDT9, OBSL1, P4HA1, P4HA2, PDHX, PDZD2, PIEZO2, PINK1, PIR, PLOD2, QPRT, RANBP2, RAP1GAP, RIT1, SCPEP1, SDCBP, SF3B1, SGK1, SLC11A2, SLC16A3, SLC2A1, SLC2A3, SLC5A3,
SLC7A11, SLPI, SRGN, SULT1A1, TBX3, TFPI, TGFBI, TGM2, TMEM45A, TNFSF10, TNPO1, TNS1, TRIM16, TSKU, TXNIP, TXNRD1, UBXN7, UCHL1, WSB1, YPEL5, ZNF292, ZNF91, ZSCAN31

Down-regulated or lower (88):
RNASEH2A, MCM6, MTHFD1, NFIB, DTL, SFRP4, CCNA2, TMSB15A, CDKN3, FEN1, ACTA2, MRPL15, EREG, SCGB1D2, IFITM1, MAD2L1, MYC, TIMM9, ISG15, MYLK, DHFR, MARCKSL1, PDGFRA, JPT1, MCM7,
IFIT1, CDK4, EZH2, RGS10, CSTA, DSCC1, RUVBL1, EGR3, MX1, CNDP2, RAB31, GALNT3, MYBL2, LMNB1, GINS2, MYB, CXCL12, CDC20, RAD51C, MCM2, PSIP1, ESR1, LOXL1, PAFAH1B3, LTF,
RRM2, FABP5, CA2, CDCA4, IMPDH2, AREG, RFC2, RANBP1, PNP, MELK, TRIP13, ACTN1, TSEN2, PRIM1, SERPINB2, CENPU, POLR2E, TYRP1, RPIA, MCM4, RAC2, KRT23, MYBL1, PCLAF, TFPI2,
CCNB2, IPO4, EFS, SLC5A6, RRS1, CDC45, TFF1, GINS1, CDK2, CCNE2, GABRP, BRCA1, LAGE3
